Gene set: Genes Up-Regulated In HD Markers In Human Blood GSE1751
Species: Mus musculus
Database: Enrichr library HDSigDB Mouse 2021
Study: GSE1751
Set type: gene signatures collected for Huntington's disease research
Resource: https://www.hdinhd.org/

Genes (1443):
Aasdhppt, Abcc4, Abcd3, Abhd3, Abhd5, Abi1, Abitram, Acadm, Acap2, Acbd3, Acot10, Acsl1, Acsl3, Acsl4, Actl6a, Actr10, Actr2, Actr3, Actr6, Adam10, Adam17, Adcy7, Add3, Adi1, Adm,
Adnp, Adnp2, Ado, Aff1, Aggf1, Agk, Agl, Agpat5, Agtpbp1, Ahcyl1, Ahr, Aif1, Aimp1, Ak6, Akap11, Akap12, Akap7, Alcam, Alg13, Amd1, Angel2, Ank3, Ankra2, Ankrd10, Ankrd12,
Ankrd46, Ankrd49, Anp32e, Anxa1, Anxa4, Ap1s2, Ap3s1, Ap5m1, Apc, Apip, Appl1, Aqp9, Arb2a, Arf4, Arfgef1, Arfgef2, Arfip1, Arglu1, Arhgap19, Arid4a, Arid4b, Arid5b, Arih1, Arih2, Arl5a,
Arl6ip1, Arl6ip5, Arl8b, Armc8, Arpc3, Arpc5, Arpp19, Asah1, Asf1a, Asnsd1, Atad2b, Atf1, Atf2, Atf6, Atg12, Atg3, Atm, Atp10d, Atp11b, Atp13a3, Atp2b1, Atp2c1, Atp5pb, Atp6ap2, Atp6v1c1,
Atp6v1g1, Atp8a1, Atr, Atrx, Atxn1, Avl9, Axin1, Azi2, Azin1, B2m, Bach1, Baz1a, Baz2b, Bbip1, Bbs10, Bcl10, Bcl6, Bclaf1, Becn1, Bicd2, Birc2, Birc3, Bmi1, Bmp2k, Bnc1,
Bnip2, Bnip3l, Bola2, Bst1, Btaf1, Btbd1, Btg1, Btn2a2, Bub3, Bzw1, C1d, C1galt1c1, C1rl, C2cd5, Caap1, Cab39, Calm2, Calm3, Cand1, Canx, Capn2, Capn7, Caprin1, Capza1, Capza2,
Cars2, Casp1, Casp3, Casp8, Casp8ap2, Cast, Cat, Catsperb, Cbfb, Cbr4, Cbx3, Ccdc90b, Ccdc91, Ccnc, Ccng1, Ccng2, Ccnt2, Ccp110, Ccpg1, Ccr1, Ccr2, Ccser2, Ccz1, Cd164, Cd28,
Cd2ap, Cd302, Cd36, Cd46, Cd47, Cd48, Cd52, Cd55, Cdc14a, Cdc37l1, Cdc40, Cdc42ep3, Cdc50a, Cdc73, Cdk17, Cdkn1b, Cdkn2aip, Cdr2, Cdyl, Cebpz, Cep135, Cep170, Cep192, Cep350, Cep43,
Cep57, Cep63, Cep68, Cept1, Chchd2, Chchd2l2, Chd1, Chd9, Chmp1b, Chmp2b, Chmp3, Chmp5, Chsy1, Ckap2, Cklf, Cks2, Clasp2, Clcn3, Cldnd1, Clec2f, Clec7a, Clic4, Clint1, Clip1, Clk1,
Clk4, Cln5, Cmpk1, Cnbp, Cnih1, Cnih4, Cnot2, Cnot8, Coil, Commd10, Commd8, Copb1, Cops2, Cops4, Cops8, Cox7a2, Cox7b, Cox7c, Coxfa4, Cpd, Cpne3, Cpox, Crbn, Crebl2, Crebzf,
Creg1, Cript, Crlf3, Crtam, Crybg3, Cryz, Csde1, Csf2ra, Csf2rb2, Csgalnact1, Csgalnact2, Csnk1a1, Csnk1g3, Csrnp2, Cstf2t, Ctbp2, Ctbs, Ctr9, Ctsc, Ctss, Cul3, Cul4a, Cul4b, Cul5, Cyb5r4,
Cybb, Cycs, Cyld, Cyp1b1, Cyrib, Dapp1, Dazap2, Dbf4, Dbi, Dbr1, Dck, Dcp2, Dcph1, Dctd, Dcun1d1, Dcun1d4, Ddx1, Ddx17, Ddx18, Ddx3x, Ddx3y, Ddx46, Ddx5, Ddx50, Ddx60,
Degs1l, Dek, Dennd4a, Denr, Dera, Derl1, Desi2, Dhx15, Dhx29, Dhx40, Dicer1, Dimt1, Dld, Dlg1, Dmtf1, Dmxl1, Dmxl2, Dnaja1, Dnaja2, Dnajb14, Dnajb4, Dnajb6, Dnajb9, Dnajc10, Dnajc15,
Dnttip2, Dock10, Dock4, Dpm1, Dpy30, Dpyd, Dr1, Dse, Dusp6, Dut, Dync1li1, Dynlt3, Dyrk1a, Dyrk2, Dzip3, E2f3, Eapp, Ebag9, Echdc1, Edem3, Eed, Eef1a1, Efr3a, Egln1, Eid1,
Eif1ax, Eif2s1, Eif3a, Eif3e, Eif3m, Eif4a2, Eif4e, Eif4g2, Eif4g3, Eif5, Elf1, Elf2, Elk3, Elovl5, Emc2, Eml3, Eml4, Enpp4, Entpd1, Entpd4, Epm2aip1, Eps15, Erap1, Erbin, Ergic2,
Erh, Erlin1, Etf1, Etfa, Etnk1, Evi2, Evi2a, Evi5, Exoc1, Exosc8, F2r, Fam111a, Fam120a, Fam13a, Fam13b, Fam3c, Fam8a1, Fas, Fastkd1, Fastkd2, Fastkd3, Fbxl5, Fbxo11, Fbxo28, Fbxo3,
Fbxo34, Fbxo38, Fbxo5, Fbxo9, Fcf1, Fcgr2b, Fdx1, Fem1b, Fez2, Fgl2, Fkbp3, Fli1, Fmr1, Fnbp4, Fndc3a, Fnta, Fos, Fpgt, Fryl, Fubp1, Fut4, Fxr1, G3bp2, Gabarapl2, Galc,
Galnt1, Galnt13, Galnt3, Galnt7, Gata3, Gatad1, Gbe1, Gca, Gcc2, Gch1, Gclc, Gdi2, Gfpt1, Ghitm, Gimap4, Gimap6, Glipr1, Glo1, Glrx, Gls, Glud1, Gmcl1, Gmfb, Gmfg, Gnai3,
Gng10, Gnpat, Golga2, Golga4, Golga7, Golt1b, Gpd1l, Gpn1, Gpr171, Gpr183, Gpr65, Gprasp1, Gramd1c, Grpel1, Gsap, Gtf2a2, Gtf2h1, Gtf2h2, Gtf3a, Gtf3c3, Gykl1, Gzma, H2aj, H2az1, H2az2,
Hacd2, Hat1, Hbp1, Hcar2, Hdac2, Hdac9, Heca, Hexim1, Hgf, Hibch, Hif1a, Higd1a, Hint1, Hipk1, Hipk3, Hltf, Hmgb1, Hmgb2, Hmgcr, Hmgcs1, Hmgn1, Hmgn3, Hnmt, Hnrnpa1, Hnrnpa3,
Hnrnpc, Hnrnpd, Hnrnpdl, Hnrnph2, Hnrnph3, Hnrnpk, Hnrnpr, Hopx, Hs2st1, Hsd17b11, Hsd17b12, Hsd17b4, Hsdl2, Hsf2, Hsp90aa1, Hsp90b1, Hspa13, Hspa14, Ibtk, Ice1, Ice2, Idh1, Idi1-ps1, Ifi44, Ifih1,
Ifngr1, Ifrd1, Ift25, Ift57, Il13ra1, Il15, Il18r1, Il18rap, Il1b, Il1r1, Il6st, Impa1, Impact, Ing1, Insig1, Insig2, Ints13, Ints8, Ipo7, Iqcb1, Iqgap1, Iqgap2, Irak3, Irs2, Isca1,
Itga2, Itga4, Itga6, Itgav, Itgb1, Itgb1bp1, Itk, Itm2a, Itm2b, Itpr1, Itpr2, Itprid2, Itsn2, Ivns1abp, Jak2, Jchain, Jmjd1c, Kansl2, Kat2b, Katnbl1, Kcnj15, Kcnj2, Kctd12, Kctd5, Kdm3a,
Kdm3b, Kdm6a, Khdc4, Kidins220, Kif2a, Klf10, Klf9, Klhdc10, Klhdc2, Klhl2, Klhl20, Klhl9, Klrb1b, Kpna1, Kpna2, Kpna3, Kpnb1, Kras, Krcc1, Krit1, Krr1, Ktn1, Lactb2, Lama2, Lamp1,
Lamp2, Lamtor3, Lancl1, Laptm4a, Larp4, Larp4b, Lbr, Ldha, Ldlrad4, Lemd3, Leprot, Leprotl1, Lgals8, Lin7c, Litaf, Lmbrd1, Lpar6, Lpgat1, Lrif1, Lrig1, Lrpprc, Lrrc40, Lrrc8b, Lrrfip1, Lrrn3,
Lsm14a, Lsm8, Lta4h, Ltn1, Luc7l3, Ly75, Ly96, Lyn, Lypla1, Lyrm1, Lyst, Maf, Malt1, Maob, Map1lc3b, Map3k2, Map3k7, Map3k8, Map4k3, Map4k5, Mapk1ip1l, Marchf1, Marchf7, Mat2b, Matr3,
Mbd2, Mbd4, Mbnl1, Mbnl2, Mcam, Mcfd2, Mcl1, Mcm9, Mcmbp, Mctp1, Mdfic, Mdh1, Me2, Med13, Med14, Med17, Med21, Med23, Med4, Med6, Mef2a, Mef2c, Megf9, Memo1, Metap2,
Mettl9, Mex3c, Mfap3, Mfap3l, Mff, Mfn1, Mfsd1, Mgat2, Mia3, Micu2, Milr1, Mindy2, Mindy3, Mmadhc, Mmd, Mme, Mmut, Moap1, Mob1a, Mob4, Mog, Mon2, Morc3, Morf4l1, Morf4l2,
Mppe1, Mrfap1, Mrpl3, Mrpl42, Mrps22, Mrps31, Mrtfb, Ms4a1, Ms4a4a, Msl3, Msmo1, Mtdh, Mterf3, Mtf2, Mthfd2, Mtm1, Mtmr6, Mto1, Mtrr, Mtss1, Myb, Mybl1, Mycbp, Myl12b, Myl6,
Myzap, N4bp2l1, N4bp2l2, Naa16, Naa50, Nab1, Nabp1, Nae1, Nampt, Nap1l1, Nbn, Nbr1, Ncbp1, Nck1, Ncoa2, Ncoa4, Ndfip1, Ndufa5, Ndufa9, Ndufb5, Ndufb7, Necap1, Nedd9, Nek4, Nek7,
Nemf, Nfe2l2, Nfu1, Nif3l1, Nipsnap2, Nktr, Nmi, Nmrk1, Nol7, Nol8, Nono, Nop16, Npm1, Nptn, Nr2c1, Nr3c1, Nrbf2, Nrg1, Nrip1, Nsl1, Nsmaf, Nsmce4a, Nudt4, Nup107, Nup153,
Nup160, Nup50, Nup54, Nxt2, Obi1, Oga, Ogfrl1, Ogt, Opa1, Optn, Orc2, Orc4, Osbpl11, Osbpl8, Osgin2, Ostm1, Otud4, Oxr1, P2ry14, Paip1, Pak2, Pank3, Papola, Papolb, Parp8,
Pask, Paxbp1, Pbx3, Pcm1, Pcmt1, Pcmtd2, Pcna, Pcnp, Pcnx4, Pdcd10, Pdcd4, Pde3b, Pde4b, Pde4d, Pde6d, Pde8a, Pde8b, Pdia6, Pdlim5, Pds5a, Pds5b, Pdzd8, Peli1, Peli2, Pex19,
Pex2, Pex3, Pfdn5, Pgk1, Pgrmc1, Phf2, Phf20, Phf3, Phip, Phtf1, Phtf2, Pias1, Picalm, Pigb, Pigk, Pik3c2a, Pik3ca, Pik3cb, Pik3r4, Pikfyve, Pja2, Pkd2, Pkn2, Plagl1, Plcb1,
Plekha2, Plekhf2, Plscr1, Plxnc1, Pmaip1, Pmpcb, Pms1, Pnisr, Pnn, Pnrc1, Pnrc2, Polb, Poli, Polr2b, Polr2m, Ppa1, Ppa2, Ppid, Ppig, Ppip5k2, Ppm1b, Ppp1cb, Ppp1cc, Ppp1r12a, Ppp1r2,
Ppp2ca, Ppp2cb, Ppp2r3c, Ppp2r5a, Ppp2r5c, Ppp2r5e, Ppp3ca, Ppp3cb, Ppp4r1, Ppt1, Ppwd1, Prdx3, Prelid3b, Prep, Prepl, Prkacb, Prkag1, Prkar1a, Prkar2b, Prkci, Prkcz, Prkd3, Prmt2, Prnp, Prpf38b,
Prpf39, Prpf40a, Prpf4b, Prps2, Prrc2c, Psip1, Psma2, Psma3, Psma4, Psma6, Psma7, Psmc6, Psmd10, Psmd12, Psmd14, Psmd5, Psme4, Ptbp2, Ptbp3, Pten, Ptger2, Ptger4, Ptges3, Ptgs2, Ptp4a1,
Ptpn11, Ptpn12, Ptpn2, Ptpn22, Ptprc, Ptx3, Pum1, Pum2, Pura, Pyroxd1, Qpct, Qtrt2, Rab11a, Rab11fip2, Rab14, Rab1a, Rab21, Rab27a, Rab2a, Rab31, Rab33b, Rab3gap2, Rab40b, Rab5a, Rab6a,
Rabgap1l, Rabgef1, Rabggtb, Rad21, Rad23b, Ralgapa1, Ranbp2, Ranbp6, Ranbp9, Rap1a, Rap1b, Rap2c, Rapgef2, Rasa1, Rasgrp1, Rb1, Rb1cc1, Rbl1, Rbl2, Rbm15, Rbm25, Rbm26, Rbm3, Rbm39, Rbm47,
Rbm48, Rbm7, Rbpj, Rcbtb1, Rcbtb2, Rchy1, Rcn2, Rdh11, Rdx, Recql, Reep5, Resf1, Rest, Rev3l, Rexo2, Rfc2, Rfk, Rfx5, Rgcc, Rgs2, Rheb, Rhoq, Rhot1, Rin2, Rint1,
Riok3, Ripk2, Ripor2, Rmdn1, Rnd3, Rnf11, Rnf111, Rnf13, Rnf138rt1, Rnf139, Rnf14, Rnf144a, Rnf170, Rnf6, Rnf7, Ro60, Rock1, Rp2, Rpap3, Rpf1, Rpl11, Rpl15, Rpl17, Rpl23, Rpl26,
Rpl27, Rpl30, Rpl31, Rpl34, Rpl37a, Rpl39, Rpl4, Rpl5, Rpl7, Rpl9, Rplp0, Rpp40, Rps10, Rps15a, Rps17, Rps18, Rps21, Rps24, Rps27, Rps27l, Rps29, Rps7, Rras2, Rsbn1, Rsl24d1,
Rsrp1, Rtca, Rtn4, Rwdd1, Rybp, Ryk, S100a8, Sacm1l, Sacs, Samsn1, Sar1b, Saraf, Sat1, Saxo6, Sc5d, Scaf11, Scamp1, Scp2, Scyl3, Sdcbp, Sdhaf3, Sdhd, Sec11a, Sec22b, Sec23a,
Sec23ip, Sec24a, Sec24b, Sec31a, Sec62, Secisbp2l, Sel1l, Sel1l3, Selenof, Selenot, Sema3c, Senp6, Septin2, Septin7, Serbp1, Serinc1, Serinc5, Serp1, Serpinb9h, Set, Setx, Sf3b1, Sgk1, Sgms1, Sh2d1a,
Sh3bgrl, Sh3glb1, Shld2, Shoc2, Shq1, Shtn1, Sinhcaf, Sirt1, Skap2, Skp2, Sla, Slc16a1, Slc19a2, Slc25a24, Slc25a28, Slc25a32, Slc25a36, Slc25a46, Slc2a3, Slc30a1, Slc33a1, Slc35a1, Slc35a5, Slc38a2, Slc39a6,
Slc4a7, Slc5a3, Slc9a6, Slco4c1, Slk, Sltm, Smad2, Smad4, Smarca2, Smarca5, Smc3, Smc4, Smc6, Smchd1, Smco4, Smn1, Smndc1, Smpdl3a, Snap23, Snapc3, Snrk, Snrnp27, Snrpd3, Snx10, Snx13,
Snx2, Snx3, Snx4, Socs2, Socs5, Son, Sos1, Sos2, Sp3, Spast, Spcs2, Spcs3, Sptlc1, Srek1, Srgn, Sri, Srp14, Srp19, Srp72, Srp9, Srpk1, Srpk2, Srsf1, Srsf10, Srsf11,
Srsf2, Srsf3, Srsf6, Srsf7, Ss18l1, Ssb, Ssr1, Ssx2ip, St13, St3gal6, St7, St8sia4, Stag1, Stag2, Stam, Stam2, Stat1, Steap4, Stk17b, Stk26, Stk3, Stk38l, Stk39, Strap, Strn3,
Stx12, Stx3, Stx7, Stxbp3, Sub1, Sucla2, Suclg2, Suco, Sumo1, Sun1, Suz12, Syncrip, Synj1, Tab2, Taf1d, Taf2, Taf5, Taf7, Taf9, Tank, Tasor, Tasp1, Tax1bp1, Tbc1d15, Tbc1d4,
Tbc1d9, Tbcc, Tbk1, Tbl1xr1, Tbpl1, Tcea1, Tcerg1, Tcf12, Tcf7l2, Tcfl5, Tdg, Tdp2, Terf1, Tesmin, Tfam, Tfec, Tfrc, Tgfa, Thap12, Thbs1, Thumpd1, Tia1, Tial1, Timm17a, Timm8b,
Tiparp, Tle4, Tlk1, Tlk2, Tlr1, Tlr6, Tlr8, Tm2d1, Tm2d3, Tm9sf2, Tm9sf3, Tmbim4, Tmco1, Tmed10, Tmed2, Tmed5, Tmed7, Tmem106b, Tmem123, Tmem135, Tmem156, Tmem165, Tmem168, Tmem230, Tmem243,
Tmem267, Tmem33, Tmem38b, Tmem39a, Tmem59, Tmem70, Tmem87a, Tmpo, Tmx1, Tmx4, Tnfaip1, Tnfaip6, Tnfaip8, Tnfrsf10b, Tnfsf10, Tnpo1, Tob1, Tomm20, Top1, Top2b, Topbp1, Topors, Tor1aip1, Tpp2, Tprkb,
Tpt1, Tra2b, Traf5, Tram1, Trappc10, Trappc8, Trat1, Trim24, Trim33, Trim37, Trim52, Trio, Trip12, Trmt11, Trmt13, Tsc22d2, Tsn, Tsnax, Tspan31, Ttc13, Ttc33, Tubgcp3, Tut7, Tvp23b, Twf1,
Txndc9, U2surp, Uba2, Uba3, Uba6, Ube2a, Ube2b, Ube2d1, Ube2d3, Ube2e1, Ube2g1, Ube2j1, Ube2n, Ube3a, Ube4a, Ubl3, Ubl5, Ubp1, Ubr2, Ubr5, Ubxn2b, Ubxn4, Uchl5, Ufl1, Ugp2,
Ulk2, Unc50, Upf3a, Upf3b, Uqcrq, Uri1, Uso1, Usp1, Usp15, Usp16, Usp3, Usp33, Usp34, Usp47, Usp8, Usp9x, Usp9y, Utp11, Utp18, Uty, Vamp3, Vamp4, Vamp7, Vav3, Vbp1,
Vcan, Vcpkmt, Vegfa, Vezf1, Vmp1, Vnn1, Vps13c, Vps26a, Vps41, Vps4b, Vps54, Wac, Wapl, Washc4, Wbp4, Wdfy3, Wdr11, Wdr3, Wdr41, Wdr43, Wdr44, Wdr47, Wdr7, Wipf1, Wsb1,
Wsb2, Wtap, Wwp1, Xpo1, Xpot, Yaf2, Yeats4, Yipf4, Yme1l1, Ypel5, Ythdc1, Ythdc2, Ythdf3, Ywhaq, Ywhaz, Yy1, Zbtb1, Zbtb11, Zbtb18, Zc3h11a, Zc3h14, Zc3h15, Zc3h7a, Zdhhc17, Zdhhc6,
Zeb1, Zeb2, Zfand5, Zfand6, Zfc3h1, Zfp36l1, Zfp36l2, Zfr, Zfx, Zfyve16, Zmpste24, Zmym2, Zmym4, Zmynd11, Znhit3, Znhit6, Zrsr2-ps1, Zzz3
